Gene set: BRD-K32563579
Species: Homo sapiens
Database: Harmonizome dataset LINCS L1000 CMAP Chemical Perturbation Consensus Signatures
Set type: small molecule perturbation
Association: gene-small molecule associations by differential expression of gene following small molecule perturbation
Measurement: gene expression by L1000 assay

Increased expression (8):
SSX3, EDA, HNMT, BANK1, LY96, RAP1B, SKP1, CD40

Decreased expression (22):
- POLR2I (RNA polymerase II subunit I)
- TMEM147 (transmembrane protein 147)
- RBM42 (RNA binding motif protein 42)
- KMT2B (lysine methyltransferase 2B)
- COX6B1 (cytochrome c oxidase subunit 6B1)
- GPATCH1 (G-patch domain containing 1)
- HMG20B (high mobility group 20B)
- CAPNS1 (calpain small subunit 1)
- TBCB (tubulin folding cofactor B)
- GAK (cyclin G associated kinase)
- MFSD12 (major facilitator superfamily domain containing 12)
- PEPD (peptidase D)
- PRTN3 (proteinase 3)
- WDR62 (WD repeat domain 62)
- GPI (glucose-6-phosphate isomerase)
- NELFA (negative elongation factor complex member A)
- LRFN3 (leucine rich repeat and fibronectin type III domain containing 3)
- SFSWAP (splicing factor SWAP)
- ZNF146 (zinc finger protein 146)
- EFHC1 (EF-hand domain containing 1)
- PDCD5 (programmed cell death 5)
- DPY19L1P1 (DPY19L1 pseudogene 1)
